Organism: Homo sapiens
Source: CM4AI KOLF21J CRISPRi Gene Perturbation Atlas, Harmonizome

Up-regulated genes (229):
EXOC3L4, LDLRAD2, PRSS33, PRAP1, TREX2, CA5A, TRAK2, UMOD, SPAG6, NUGGC, CCR6, OR5A1, COL20A1, GUCY2D, FIMP1, GBP3, GMFG, GUCY1A1, SAMD7, IL2RA, IFITM10, VN1R1, SMIM23, NIP7, CDCP2,
GPR35, SAG, PIH1D2, C6orf58, MB, PAX5, CACNA1S, HES3, CAPN8, GDF9, PLIN4, TBATA, DHRS9, WAS, AMN, SEC14L4, NDUFS3, FBXW4, CNR2, TLE6, ELAVL4, SMIM31, PROK1, SDHC, UHMK1,
ANKRD34B, OR2B6, PCDHGA8, SP140, FAM180A, TEX53, FMOD, GC, LTB4R2, JPT1, SLC6A17, VASN, CLDN9, TMEM140, ZNF331, PTP4A1, SLC17A5, B3GNT8, MIA2, TBX5, XKR3, CRPPA, CRYGD, ATF6B, TMEM71,
NFRKB, ATP6V1A, ZCCHC12, DMP1, MPPED1, NUDT12, ATOH1, CDC42SE1, HLA-G, GCOM1, SERPINB3, TMED5, TNFRSF21, LRRC55, EPPIN, GAGE2A, MID2, ZC3H12D, PRG3, ECT2, DRD5, LY6G6C, RTL5, PRR16, POTEJ,
AKAP14, GAD2, FAM228A, WNT3A, KHDC1L, TLR3, PRDM16, C20orf144, GH2, GALP, BTNL2, CCN3, IMPG1, EGR2, LDB3, ZNF358, PALM2AKAP2, C1orf87, DLX2, PTH2, REELD1, SLC26A4, IRX1, PUS7L, TRIM15,
DUSP10, ADH1A, DNAAF8, ARGFX, TTPA, MYO1A, FGF9, FMO3, HBA1, EPOP, PCDHB1, MGAT4D, STING1, NWD1, BCL2L15, FGD2, ASB4, LGR6, RRH, DNTT, DENND1A, TMEM212, ASIC4, GRAP, SIGLEC15,
PCDHGA9, FNDC8, KCNJ1, FPR2, FER, FCN1, S100G, C11orf97, PCOLCE, SQOR, FGF10, GOLGA8H, CFAP100, THTPA, PRRT1B, NPIPA3, FRMPD1, MYLK2, SMIM22, CSGALNACT1, TERF1, PI16, LSMEM1, EDN3, GPR55,
MEOX1, CCL5, B3GALT2, KDM1A, PNMA8C, PROB1, FOXP3, TRIM50, TMIGD1, NKAPL, NAA50, FAM181B, MAB21L3, TRPM8, MMP20, CEACAM20, C20orf204, LAMP5, RPS6KA4, ADGRG3, KCNE1, ZNF407, BAAT, C2orf72, P2RY2,
C17orf107, ZFP64, CAMK1, KRT222, PAX8, PODN, GJB1, SLC33A1, ENDOU, MMP2, AHSG, CXCL5, GPR78, FYB1, CLRN1, S100A6, PLCD4, FAIM2, SH3KBP1, ABHD1, TMEM52B, FNDC7, ANKRD2, KCNQ1, SCNN1G,
BHLHA9, CPLX4, PCDHGC4, CALCA

Silenced gene: RAD54L
